# CRCGN016_MCF10A.TP53.M_24H:K11

Organism: Homo sapiens
Source: Harmonizome dataset Carcinogenome Chemical Perturbation Carcinogenicity Signatures
Set type: small molecule perturbation
Association: gene-small molecule perturbation associations by differential expression of gene following small molecule perturbation
Measurement: gene expression by L1000 assay

wortmannin 3.33 um perturbation at 24 h in MCF10A.TP53.M (Carcinogenome)

Increased expression (432):
IL1B, CRELD2, CERK, CDC45, NOTCH1, GHR, ABCB6, PTGS2, SQOR, ADRB2, UBE2L6, DKK3, PHKG2, CCDC92, CIAO3, EDEM1, CXCL2, PTK2B, STARD5, ARL4C, FGFR4, FAT1, EDN1, JAG1, DOCK4,
RCL1, EGF, ACVRL1, HBA1, TLR4, ZC3H12A, DNMT3A, JMJD4, IPO13, NUAK1, LDOC1, CPSF4, LNX1, DPEP1, SLCO3A1, CRIM1, ITGA2, ZG16, HAO2, DCAF4, AP4M1, RHBDF1, MICAL3, PGAP4, BZW2,
CHST15, RAI14, PIK3R5, MUC2, PTGER2, ITFG1, PLGLB2, ARHGAP25, IL15RA, NOX1, ELL3, CCRL2, IVNS1ABP, SLC26A6, POLE, RUSC2, IRF9, FGFR2, BPHL, PDLIM1, CXXC4, CAPN9, TIMM22, MOK, VNN1,
NTF3, ENTREP2, HDGFL3, IFT140, JAG2, GSDMB, FST, MAPK12, GEMIN8, SH3BP5, IL4R, CTSD, PXDC1, HTRA1, SBDS, C8G, ROBO3, ALG12, JRKL, SPINK4, ART4, UGDH, STON1, DNAI4, TRAP1,
ZNF232, MYO1D, ARSA, HABP2, FETUB, GRB7, ETS2, LY6G6C, WNT6, DTL, DRAM1, CDHR1, RASA2, TNIP1, ARID5B, LPA, KANK1, CDCA4, EDN2, ARHGAP8, GATA3, SLC6A13, ATG10, MUS81, KDM8,
THBS3, PAFAH2, SLC37A4, XRCC3, TIMP2, CCDC85B, CCL24, RTN2, EXD3, TAF5L, LCAT, CRHBP, VGLL4, LOC122526780, GRM8, LEFTY1, FRMPD1, FHL2, RIPK4, TEDC2, GRIN2A, GFOD1, TFAP2A, HPS6, SEMA5A,
CSNK1E, SMPDL3A, IKBKB, RMDN3, ZBED4, TEX13A, TNFRSF11A, CISH, EPHB3, ATXN10, ANGPTL2, FAABTP, COL17A1, APOF, PDCD1LG2, CYP2C19, DOC2A, TNIP3, IFNAR1, SGCA, PRKX, ARSL, CSPP1, LRP6, GATA2,
EEF2KMT, ZNF706, NFKB1, LPCAT4, ARL15, TTLL12, TRAPPC14, IFNG, GK2, CCL20, SUPV3L1, MMRN2, CKMT1A, COA7, WDR7, RGS11, PLN, AMDHD2, NSUN5, ATOH1, RBM41, NVL, REG1B, GPR32, PROX1,
PLCH2, USP9Y, RDH16, TWNK, RECK, SNAPC4, CCL14, PSTPIP2, PTPRU, ACVR2B, CPT1B, ACHE, ZNF500, SMAD7, ZNF85, PDZK1IP1, LOC128966622, BYSL, ELMO3, KIAA0930, SIRT5, FUT1, N4BP2L1, ZNF202, SLC38A4,
TAB1, CACNB3, CACNA1S, LGALS4, MAPK7, SERPINB2, RAP1B, AKAP4, CCL7, SWAP70, CTSF, CDC42EP1, DRC3, ADH1A, CCNE2, NFE2, MMP17, SS18L1, TCF7L1, FGF5, MOCS1, AFM, SMAD1, CPNE7, OLFM4,
NOP53, RNF31, KANK3, ANXA4, CXCL3, ZNF692, PUM3, PSG11, COLQ, NPIPA6, PRKD2, IL7, HAO1, SLC28A1, RAB21, FTCD, MYF5, SMIM40, SIRPA, JUP, PPP2R3B, TMPRSS3, POU2F3, IFT38, BHMT,
ALAS1, GALNT8, SYNJ2BP, CTNND1, UBQLN2, AMPD1, CXCL11, RHOBTB1, ZNF362, VPREB1, FLCN, SLC5A1, SLC4A8, RAB3B, ST6GALNAC2, PIK3CA, SOX18, UBQLN3, UPB1, KCNJ2, CASP1, ALX3, SLC6A12, DENND2A, UBE2Q1,
ZC2HC1A, NUAK2, SLC6A1, ARHGEF2, PTPRT, GBA3, APOL5, SLC6A3, BAX, TSNAXIP1, TSPAN4, FFAR3, EXO5, KREMEN2, CPA4, TESK1, RAB26, GJA8, PPP1R14D, MZB1, IL23A, RBFOX2, LHX1, DEFA5, KRT6B,
FGF18, MAB21L1, TRIM15, ANO2, OSGIN2, BEST2, CCL4, PLEKHG3, DIPK1A, SCCPDH, PPP1R13B, CDHR2, FBLN2, CLDN14, ZNF250, CCDC51, CLCA1, MINPP1, CRYBA2, EPAS1, PRDM9, CTRC, RFNG, ERVMER34-1, ADAMTS2,
PRTN3, STK38, IRGQ, BRME1, RXYLT1, DOC2B, NHERF4, MED9, EOGT, FCN2, PTPRB, OAS2, ADIRF, EMCN, HTRA2, IQSEC1, TMEM265, GDPD3, ZNF667, IL1R1, OPN1SW, A1CF, ADAM2, CR1, EHD3,
KIF13A, FRMD4B, MOB3B, PDXDC1, DDX11, PPP6R2, CCL3L3, OSBPL3, STX4, IL1RAPL2, SLC38A2, TMEM40, PROS1, CREB5, MAPK11, IL3, TMEM254, FABP3, E2F1, IMPACT, EFCAB6, LAMA5, ARHGAP22, ZNF155, PRAMEF10,
PLEKHA1, MYCT1, PLEKHA6, P2RY13, RNF123, KCNA1, CDC42BPA, H2AP, CRX, SDC4, CALCRL, SYN3, TRMT1L, SLC25A28, BTBD7, HNRNPC, TNFRSF17, TM7SF3, TERT, MRPS10, EFNB1, TRIM46, ZNF440, ATP11B, TCF20,
NKRF, TNFRSF25, MUC1, FILIP1L, ANGPT2, ADAMDEC1, ITGA8

Decreased expression (295):
KIF20A CCNB2 CDC20 KIF14 CCNB1 PSRC1 PCCB PLK1 ANKRD10 DLGAP5 CLPX TRAPPC3 NLRP2B MLLT11 BIRC5 DEPDC1 THAP11 CCNA2 ARFIP2 TOP2A UQCR10 SESN1 EZH2 ITGAE ANXA2
CRTAP MAPK13 HMMR LBR UBE2S ETFB CBR3 PCBD1 CENPA DDIT4 SLC35B1 NRIP1 GTF2A2 COTL1 DHX29 RPA3 UBE2C PRC1 NUSAP1 ZNF226 ASPM CD151 RNASE7 CDKN3 SLC35F2
LANCL2 CKAP5 PSMD2 HSPB1 EIF3I RIC8A CISD1 LDHD TACC3 PBK CLTC AKT1 TUBA4A CENPN PSMD13 ZNF274 SDHB SLC25A46 IST1 LRRC59 TRPC4AP CTR9 ANXA7 NEK2 CD81
ADGRE5 MAD2L1 CASC3 OXA1L SEC61G CDCA3 AKR7A2 SMC1A PHGDH MRPL12 PSMD8 STMN1 SDHC GOLT1B ANP32E SACM1L COMMD1 COPB1 PTTG1 GLRX ECD CDK7 TPX2 MRPS16 ITCH
OLA1 NT5DC2 SREK1 TRIP12 TRMT11 HACD3 EAPP ABCF3 EPRS1 COX6B1 UBP1 ACTR6 RPL18 CARS1 TAF15 TTK BUD23 CDK1 KHDC4 PEPD LRPAP1 UBC SLC7A5 PRKAG1 GNPDA1
HSF2 GEMIN2 RACGAP1 YTHDF2 FKBP3 NAP1L4 AURKA OTUD3 ATP5MC3 FOXM1 TOP2B PPP1CA PSMB3 PDCD5 COPZ1 PSMD14 KIF2C CST3 ACTG1 NDUFS3 POLG2 KAT7 CGRRF1 IDH3A MFN1
CMC2 PLOD1 GRB14 SPAG5 TMCO1 ADI1 RPS12 PSMC4 ATP6V0E2 FAM168B TIMM9 HSD17B10 CARMIL1 CEP55 SPC25 SELENOF MAPKAPK3 LASP1 DBF4 PSMC6 LSM4 PPP2R3C DCPH1 TPD52L1 ATP6V0B
NFS1 SNUPN EGLN1 PPID PFN1 ACP6 SF3B5 PGRMC1 RRM1 MINDY1 TAC4 PSMB1 ANAPC1 TXNDC9 BLVRA PSMA3 UBL5 RNPEP ELAVL1 PRUNE1 GADD45GIP1 NHERF1 ECI2 SLIRP RTRAF
TLK1 NR2F6 POTEF CITED1 SEC61A1 THRAP3 RPS4X MRPL17 MLEC ZNF211 RPS27 NPR2 RPL27A SUB1 RTCB RPS13 BNIP1 BMAL1 KRT7 RPS5 B4GAT1 UQCC1 SEPTIN6 ECHDC1 RPS10
ETV1 RPS19 RPL8 TALDO1 RPL9 FASTKD5 RAD51C RAD23B CHPT1 ALDH9A1 EEF1A1 SLC25A36 MRPS2 KDM1A ZBED5 HMGB2 VPS45 SRP54 HDDC2 ASB7 KRT10 FRS2 SERP1 RPL27 NCOA6
CDC25C RPS26 PUF60 UBE2E1 NEIL3 RETREG3 PPIA HDAC3 DNAJC7 TMSB4X GOLM1 PGAM4 RBBP7 TAF9 CCDC59 PGM1 GET1 GALE PINK1 ARGLU1 HSPD1 EMC8 NCBP2 KIF1B NIPSNAP2
ASNS FPGS OAZ1 ARL6IP1 YKT6 IBTK YME1L1 PLP2 FAM53C PSMD3 PRKCD MED23 AP2M1 LDLRAP1 RHOB GTF3C3 CPNE3 RPS18 MRPL23 CCR7
